BANK1
Homo sapiens, Harmonizome dataset LINCS L1000 CMAP CRISPR Knockout Consensus Signatures

B-cell scaffold protein with ankyrin repeats 1. The protein encoded by this gene is a B-cell-specific scaffold protein that functions in B-cell receptor-induced calcium mobilization from intracellular stores. This protein can also promote Lyn-mediated tyrosine phosphorylation of inositol 1,4,5-trisphosphate receptors. Polymorphisms in this gene are associated with susceptibility to systemic lupus erythematosus. Alternative splicing results in multiple transcript variants. [provided by RefSeq, Oct 2009] (NCBI Entrez Gene Database, 55024)

Link: https://ncbi.nlm.nih.gov/gene/55024
Set type: gene perturbation
Association: gene-gene associations by differential expression of gene A following perturbation of gene B
Measurement: gene expression by L1000 assay

Increased expression (250):
TXLNA, RTN2, SOX9, ADO, CA2, CHAC1, DLK1, PTGS2, KRT7, DACH1, S100A12, OXTR, SRC, STC2, HBD, KLK11, DNAJA3, SLC7A1, EREG, STXBP2, FABP4, DPYSL3, KRT23, CDH11, KLK10,
PKM, PRKCA, TMEM158, HEPH, KCNN4, EEF1A2, PDGFRA, TFRC, YARS1, CTSZ, PLBD1, EGR2, MAP7, ELANE, TLE4, KCTD12, CD200, CRCT1, BHLHE41, SEMA3C, NIBAN1, MYRF, CHST2, ACTN1, BICC1,
MSL1, QPCT, CYTH1, SNCA, GATA6, LYPD1, SORT1, SLC38A1, TUBA4A, CPB1, WT1, BCAT1, PAX6, HACD1, CLIC3, MEIS2, TLR4, HS2ST1, ACAT2, TUG1, CKM, MICAL2, PMP22, MAB21L1, SOX11,
KLK5, HK1, AP3D1, WNT5A, AUTS2, PLEKHM1, TESC, RBM38, ARID4A, WWC1, LTF, CDC42EP3, KLK7, GPC3, DDX21, ORC1, CRISP3, PRR16, SHB, ITPKB, TFF2, PYGB, MYH9, HAS2, ATF4,
PDZK1IP1, CLC, ATP6V0A1, MYL1, FNBP1, TNIK, MYH2, ACO2, GAB2, AKT3, COL9A2, PROM1, PDZRN3, BEX3, DGKZ, CBS, SPINT1, ANKRD27, H1-0, SEC61A1, PDLIM3, ZFP36L2, CCNE1, COL4A6, SYNM,
TOR4A, BRD4, SIK1, ENC1, PRUNE2, DOCK9, SPINK1, MN1, AGT, ITGB2, CX3CR1, TYRP1, FST, TCIRG1, CAPN15, MYO1D, TNNI1, MAN2A1, ID4, LMNB1, NFATC1, TLN1, SULF1, AMDHD2, IRAK1,
HSD17B2, DAP, SLN, UCP2, CA12, NPR3, NACC2, NFASC, PDGFC, WIPI1, PODXL, NEUROD1, CEBPB, ZNF395, APBA2, RAD23B, NCAM1, TSPYL5, ADAM12, INHBB, DEPTOR, DYNLL1, KLHL41, ZEB1, MGAT4B,
GATM, GPM6A, GJA1, TSPAN8, CX3CL1, IGFBP2, OBSL1, TTN, XPNPEP1, AURKB, EPYC, MPRIP, RGCC, LRRC8D, ARHGEF3, LRP12, ARHGEF18, EFHD1, SLC7A5, ST6GALNAC5, CKAP4, P3H2, LHFPL2, FAM50A, AKAP17A,
PCSK1, FEM1B, HERPUD1, PHC2, INPPL1, RAB25, KLK6, TMOD1, MTCL1, HSPA5, FGFR1, AKAP8L, EIF6, PPBP, GPRC5B, HEY1, MYL2, ZFPM2, HYOU1, DDAH1, ACSL4, TOB1, RIC8A, TNNC2, SLC16A6,
ZSCAN18, CEACAM8, MFAP3L, PTK7, GABRP, CDC42EP1, ITGA8, AHSP, SLCO4A1, SLC7A11, PITX3, PSMD2, ELF4, CEMIP, CHGB, BMAL2, NID1, ZNF266, COL11A1, ZBTB18, DHCR24, TGM3, IVNS1ABP, FBP1, ZNF768

Decreased expression (250):
HSPB1, MT1E, STEAP1, NUDT9, MT1X, WASHC4, AKR1C2, MMP1, TSPAN13, PRKAR2B, MT1H, COG7, ADIRF, ADH1B, SERPINF1, MT1F, MT1HL1, MT1G, TFPI, IFI44L, AKR1C1, MAOA, MT2A, ATP8B1, CP,
PON2, NPIPB3, PLA2G2A, TIMM22, BIRC3, TMT1A, CYP1A1, FABP5, RARRES2, CCL19, LTB, MGST3, TCIM, OSBPL8, S100B, NR2F2, BPHL, FIS1, PLOD2, ITM2C, MGP, ADH1C, BANK1, LSM5, CSTA,
CAV2, SERPINA3, IFI27, HOXC6, ISG20, H1-2, IFITM1, NPC2, CXCL8, SYBU, CXCL13, RARRES1, NPY1R, MBOAT7, CCL5, C1orf54, EPCAM, AXL, AFF1, SFN, AKAP7, CYP1B1, MT1M, CYB5A, CHRDL1,
UGP2, SLC4A4, CCL20, TSPAN1, ZNF160, VAMP1, KRT6A, TCL1A, ISG15, BPIFA1, ISCU, NR0B1, NNMT, CPM, LPAR6, AMACR, CDO1, NAT1, IDO1, SAT1, HAUS2, BDH2, ZNF721, FKBP11, PLP1,
C1S, HMGB3, S100A2, CLMN, TUBB2A, TXNIP, MCAM, RAB38, GRB14, STOM, ADH5, LYRM4, NAAA, CLEC11A, TIMM17B, ENPP1, SELENOP, SORD, PRPF39, SLC39A8, SERPINB9, AGTR1, ELOVL2, KLRK1, FMO3,
PRR11, PTK2, MAT2A, HOXB2, DSTN, KDSR, HTR2B, GPM6B, NDUFA3, KMO, TXN, ZBTB20, ADK, AHCYL2, TMEM100, WFDC2, CD3D, SPTSSA, CMAHP, DCK, GUSBP3, HSBP1, PRKCB, SEM1, CLEC2B,
LIPT1, CAV1, FXYD1, SKAP2, MRPL42, FBXW12, ARPC2, PERP, SNHG32, PLPP1, RLIG1, SNX10, ALDH1A1, PARM1, AP3S1, DNAJC15, CLIC2, R3HDM2, ABCA8, LITAF, IFI16, ANXA1, OPN3, ATP5MC2, CDKN2A,
GZMA, SCAF4, PLAAT4, UAP1, HOXA5, CCL4, TNFAIP6, LMO3, HLA-DMB, CCL21, TRIM22, NDUFC1, TGM2, GPRC5A, SLC35A3, TRMT112, CKS2, PDHX, KYNU, GCLM, FN1, MPZL2, AKR1B10, ASPN, ARHGEF6,
TARP, OAS1, TBPL1, LPXN, NCK1, TXNDC9, GZMK, ATP1B3, PIN1, GPX1, SLC1A1, GTF2H2B, TBCA, ECI2, KRT5, TCF7, HSP90AA1, LGALS1, NUTF2, CTSC, CSAD, BLNK, PRDX4, LANCL1, TRAPPC2L,
RNF125, LYN, SSBP2, RHOB, DNAJB4, CASP7, LINC00623, PAK1IP1, SNRPG, POP7, FGL1, RCBTB2, GPNMB, C1QTNF3, TSPAN6, FKBP3, WWP1, BAAT, H2BC5, UCHL1, LDB2, BHMT2, MRPS33, STK17A, CD99
